PHORBOL ESTER IONOMYCIN
Homo sapiens, PTMsigDB

Category: sites that change under a treatment, curated by PhosphoSitePlus

Proteins with sites that go up (6):
- MAPK1 (mitogen-activated protein kinase 1): T185 up; Y187 up; PMID 17371994, 17189706
- MAPK14 (mitogen-activated protein kinase 14): T180 up; Y182 up; PMID 12758252, 17371994
- MAPK3 (mitogen-activated protein kinase 3): T202 up; Y204 up; PMID 17371994, 17189706, 24403530
- MAPK8 (mitogen-activated protein kinase 8): T183 up; Y185 up; PMID 12758252, 17189706, 24403530
- NFKBIA (NFKB inhibitor alpha): S32 up; S36 up; PMID 17371994, 10754328, 16407239
- RELA (RELA proto-oncogene, NF-kB subunit): S536 up; PMID 15489227, 16407239, 26826124
